Primidone
Homo sapiens, Enrichr library LINCS L1000 Chem Pert Consensus Sigs

Set type: genes differentially expressed after treatment with a drug or compound
Resource: https://maayanlab.cloud/sigcom-lincs/#/Download

Up-regulated or higher (247):
BEX1, PDGFC, METAP2, EFHC1, NUAK1, TSPAN12, PER3, CLEC2B, SLC20A1, PRDX2, PCGF3, GANAB, DOCK9, CLGN, MEOX1, PHTF2, FOXA1, PPL, ERBIN, ELP1, CBX3, GNG11, RESF1, CHST1, STC1,
C2CD5, PSCA, CFB, GREM1, CCL19, TMPRSS3, IARS2, MRPS2, ARNT2, COL7A1, NNMT, ARL5A, HNRNPH3, CDK13, SNX13, SLC22A4, SLC30A1, BMI1, GJB1, P4HB, AMIGO2, MEA1, HMBS, SMPDL3A, ASRGL1,
SHTN1, DEGS1, TNC, HLA-DQB2, HLA-DQB1, ZNF217, CCNB2, RACGAP1, COA4, ADARB1, TRAPPC3, DAXX, SKAP2, CCR2, SCAND1, APBB2, DSC1, FLG, PTPN3, CXADR, DDX56, PFKL, SLC6A8, PDZK1IP1, CTSV,
INAVA, AHSG, TOX3, FBXO28, GGCT, TPPP3, AFP, CCNF, LRRC1, NELL2, APLP2, FZD5, CDC7, TRIB2, LEPROTL1, SLC25A6, TM7SF2, LBH, RNF167, RPL29, GRB7, PFKP, RRM2, TFAP2C, STAP1,
GRIA2, FST, GCH1, SHROOM2, DEFB1, MAGEA6, TUBG1, SERPINA6, CCL8, NID1, SMC1A, CASP8, PLA2G4A, DCLK1, MNDA, RRS1, NVL, NUSAP1, NTS, NMU, IDO1, LEF1, SCGB2A2, TUG1, S100A12,
LMNB1, LRIG1, NRN1, WDR46, CCL2, TMEM259, FABP6, AMMECR1, TADA3, CADM1, SNAP29, SERPINA1, MAPK6, RUNX3, SSBP2, PLK1, UBE2G2, ODC1, PRKCSH, MAN2A1, DUSP4, CITED2, SUN1, LAPTM4B, SOWAHC,
REC8, INHBB, APOBEC3B, ZMYND8, APOB, FBXO9, CYP4B1, CPB1, KCNS3, BAZ1A, CCNE2, CYCS, SMYD2, CNPY3, CP, HNMT, TMSB15A, MUC16, MTX2, MCUB, CHST2, TFRC, ALDH3B2, OSBPL3, SLC1A1,
DDX3X, ST13, TBC1D8, FARSA, CPVL, KRT10, FZD10, UCP2, MCOLN1, GALC, KIF20A, PURA, PAEP, CHN1, TRIM14, BTBD3, WT1, FGFR2, MRPL12, HIC2, HOXC6, TFR2, FRZB, RGS16, CST6,
APOA2, OBSL1, AQP3, HSPA4, LIMCH1, HDAC9, SCGB1D2, MAGEA3, HSPA8, MAGEA1, ZDHHC11, CCDC47, EXOSC4, KRT23, SCGB2A1, BCL11B, FILIP1L, RPS5, PWP2, FOLR1, TMEM45A, EGLN3, LY96, POLD2, TWF1,
RAD23B, PODXL, DNAJA3, CLCA2, ZWINT, ALOX5, LGALS2, HLA-DMB, PPOX, CCNL2, SERPINI1, GAPDH, RNASE6, TCF12, CXCL9, HAPLN1, SDC2, MAGEA12, S100A7, MGST2, ARG1, PAN2

Down-regulated or lower (246):
SEL1L3, RAB11FIP1, PTPRD, SORBS1, LPIN1, OGFOD1, MYBPC1, MMP7, PHLDA2, SPTBN1, ABCB1, PFKFB3, ANXA3, AKR1C2, NAMPT, AREG, KLHL24, DUOX2, ATP10B, CYP1B1, CTSZ, MYO5C, MATN2, PTPRE, MT1HL1,
SMAGP, CDO1, ATP1A2, RARRES1, RGCC, ALDH1A1, HERPUD1, PDE8B, G0S2, SLC5A6, LPL, FAM171A1, LEFTY1, RUBCNL, NUDT9, RHBDF1, KDELR1, CLCA1, CAPG, CD81, LXN, PLAUR, RECQL, BLNK, CEACAM6,
FHL1, KDM5D, LGI1, IDS, PENK, ID3, PADI2, S100P, IL1RN, MDM2, APOD, GPR137B, CYP27B1, FGF9, GABRP, TPM2, MXRA7, ELOVL2, TFF1, MT1G, CAPN6, MT1H, ANO3, NETO2, TACC1,
CXCL3, FBN2, MAST2, IFITM2, SFRP4, MT1E, CAVIN2, EGR2, TSC22D3, BIN1, SAT1, HEATR1, CEACAM5, MT2A, CD9, DCUN1D4, CXCL2, PLPP3, GPC4, EFNB2, ATP1B2, MME, TBX2, EIF1AY, COG5,
MAN1A1, GLA, PLAU, TM6SF1, PAPSS2, PLA2G2A, MPZ, IFITM3, OLFM4, AHCYL2, MYB, ARMCX1, TRIM22, ZW10, TGFBR2, CD177, ADH1B, CXCL6, HS3ST2, LGALS4, GDPD5, TCTN2, PARM1, FXYD1, FGFBP1,
ISLR, TBC1D8B, LAPTM5, ABHD4, ITGAM, CALCA, ST6GALNAC2, ISG20, HSPA1A, CDH17, JMJD6, ARMCX3, TIMP3, CXCL5, BPGM, HOPX, IGFBP6, PTGDS, NEBL, SIRT3, TVP23B, CEACAM7, SQOR, CD164, NFAT5,
TTC39A, PCSK5, STOM, KRT20, CASP2, LITAF, RPS4Y1, LSP1, ARPP19, TUBB2B, ECM1, GNAI1, CRYAB, CHEK2, GSTP1, FABP1, F3, GCA, SDCBP, MOXD1, ZG16, IFNGR1, GCLC, TMEM176A, FAXDC2,
RGS2, HSPA2, PRR15L, CRABP2, CKM, LHPP, DDX3Y, RABAC1, DNAJC10, NOTCH1, CEACAM1, FMO2, SORBS3, ZFP36L1, PDGFD, SLC12A2, AOC1, IFRD1, TNNC1, LGALS1, GPX2, NYNRIN, SRPX2, HSPB7, REG1B,
CXCL8, EHD2, DNAJB9, AZIN1, CIAO3, MMP12, TSPO, ABCA8, MT1X, EMP1, NINJ1, IFIT2, BDH2, EDN3, TAC1, CA4, MINDY1, TFPI, CYP27A1, DZIP1, GABARAPL1, CRABP1, TRIP6, SSR3, CTH,
USP9Y, DNAJB1, MAB21L2, SPINK1, ETNPPL, PRR5L, STAB1, SPINK2, IRF6, OPHN1, GOLT1B, PCK1, HSPA6, SPINK4, TARBP1, GLUL, UCHL1, DNAJB4, BCL2A1, RASSF2, IFITM1
